# CPC004 VCAP 6H-ag 957-10.0

Organism: Homo sapiens
Source: Enrichr library LINCS L1000 Chem Pert
Set type: genes differentially expressed after treatment with a drug or compound
Resource: https://clue.io/

Up-regulated or higher (90):
- DCAF10 (DDB1 and CUL4 associated factor 10)
- RBM15B (RNA binding motif protein 15B)
- PHGDH (phosphoglycerate dehydrogenase)
- ERLIN1 (ER lipid raft associated 1)
- RFPL2 (ret finger protein like 2)
- POLD4 (DNA polymerase delta 4, accessory subunit)
- ADH7 (alcohol dehydrogenase 7 (class IV), mu or sigma polypeptide)
- ZNF586 (zinc finger protein 586)
- ANK1 (ankyrin 1)
- SLC27A3 (solute carrier family 27 member 3)
- EML3 (EMAP like 3)
- EZH1 (enhancer of zeste 1 polycomb repressive complex 2 subunit)
- DNAJC8 (DnaJ heat shock protein family (Hsp40) member C8)
- CRY2 (cryptochrome circadian regulator 2)
- CCL25 (C-C motif chemokine ligand 25)
- TMEM258 (transmembrane protein 258)
- CENPC (centromere protein C)
- C2CD5 (C2 calcium dependent domain containing 5)
- DICER1 (dicer 1, ribonuclease III)
- PLXNA1 (plexin A1)
- ANKRD12 (ankyrin repeat domain 12)
- HSPH1 (heat shock protein family H (Hsp110) member 1)
- AMT (aminomethyltransferase)
- CNTN1 (contactin 1)
- CRLF2 (cytokine receptor like factor 2)
- CD40 (CD40 molecule)
- AP3S2 (adaptor related protein complex 3 subunit sigma 2)
- CAT (catalase)
- EP300 (EP300 lysine acetyltransferase)
- REG1CP (regenerating family member 1 gamma, pseudogene)
- ABCC2 (ATP binding cassette subfamily C member 2)
- COPZ2 (coat protein complex I subunit zeta 2)
- CDHR1 (cadherin related family member 1)
- AMZ2 (archaelysin family metallopeptidase 2)
- LOXL1 (lysyl oxidase like 1)
- ALDH18A1 (aldehyde dehydrogenase 18 family member A1)
- RFX1 (regulatory factor X1)
- AAGAB (alpha and gamma adaptin binding protein)
- CEP97 (centrosomal protein 97)
- HNF4G (hepatocyte nuclear factor 4 gamma)
- MNAT1 (MNAT1 component of CDK activating kinase)
- TRIM13 (tripartite motif containing 13)
- HSP90B1 (heat shock protein 90 beta family member 1)
- CLEC11A (C-type lectin domain containing 11A)
- FLT1 (fms related receptor tyrosine kinase 1)
- CRTC3 (CREB regulated transcription coactivator 3)
- ALDOB (aldolase, fructose-bisphosphate B)
- CAPRIN1 (cell cycle associated protein 1)
- STX1A (syntaxin 1A)
- HFE (homeostatic iron regulator)
- CORIN (corin, serine peptidase)
- CASKIN2 (CASK interacting protein 2)
- IRS4 (insulin receptor substrate 4)
- APPBP2 (amyloid beta precursor protein binding protein 2)
- BSPRY (B-box and SPRY domain containing)
- FN1 (fibronectin 1)
- ATG13 (autophagy related 13)
- NOTCH1 (notch receptor 1)
- ADH5 (alcohol dehydrogenase 5 (class III), chi polypeptide)
- C5 (complement C5)
- CLN3 (CLN3 lysosomal/endosomal transmembrane protein, battenin)
- ESR1 (estrogen receptor 1)
- NREP (neuronal regeneration related protein)
- CCR3 (C-C motif chemokine receptor 3)
- CYP2J2 (cytochrome P450 family 2 subfamily J member 2)
- RFC2 (replication factor C subunit 2)
- BNC2 (basonuclin zinc finger protein 2)
- DHRS12 (dehydrogenase/reductase 12)
- MELK (maternal embryonic leucine zipper kinase)
- APOE (apolipoprotein E)
- NUP85 (nucleoporin 85)
- AKAP9 (A-kinase anchoring protein 9)
- CD81 (CD81 molecule)
- ASRGL1 (asparaginase and isoaspartyl peptidase 1)
- SYNGR3 (synaptogyrin 3)
- PKP3 (plakophilin 3)
- TAF4 (TATA-box binding protein associated factor 4)
- ADAM10 (ADAM metallopeptidase domain 10)
- CEACAM1 (CEA cell adhesion molecule 1)
- GRID2 (glutamate ionotropic receptor delta type subunit 2)
- SMC1A (structural maintenance of chromosomes 1A)
- ANP32A (acidic nuclear phosphoprotein 32 family member A)
- JUN (Jun proto-oncogene, AP-1 transcription factor subunit)
- ABCD3 (ATP binding cassette subfamily D member 3)
- RITA1 (RBPJ interacting and tubulin associated 1)
- PTK2B (protein tyrosine kinase 2 beta)
- CACFD1 (calcium channel flower domain containing 1)
- BDKRB2 (bradykinin receptor B2)
- KXD1 (KxDL motif containing 1)
- BTN3A3 (butyrophilin subfamily 3 member A3)

Down-regulated or lower (49):
- ACSBG1 (acyl-CoA synthetase bubblegum family member 1)
- ADK (adenosine kinase)
- AGPAT1 (1-acylglycerol-3-phosphate O-acyltransferase 1)
- ANAPC5 (anaphase promoting complex subunit 5)
- ARFGEF1 (ARF guanine nucleotide exchange factor 1)
- ARHGAP25 (Rho GTPase activating protein 25)
- ARID4B (AT-rich interaction domain 4B)
- ASAP3 (ArfGAP with SH3 domain, ankyrin repeat and PH domain 3)
- ATF7IP (activating transcription factor 7 interacting protein)
- AURKA (aurora kinase A)
- BBIP1 (BBSome interacting protein 1)
- BCS1L (BCS1 ubiquinol-cytochrome c reductase complex chaperone)
- BRD3OS (BRD3 opposite strand)
- BRD4 (bromodomain containing 4)
- CD164 (CD164 molecule)
- CD320 (CD320 molecule)
- CDC42 (cell division cycle 42)
- CDH17 (cadherin 17)
- CENPS (centromere protein S)
- COPB2 (coat protein complex I subunit beta 2)
- COPS8 (COP9 signalosome subunit 8)
- CTSE (cathepsin E)
- CTTN (cortactin)
- CYP2A7P1 (cytochrome P450 family 2 subfamily A member 7 pseudogene 1)
- DLGAP1 (DLG associated protein 1)
- DTX2 (deltex E3 ubiquitin ligase 2)
- FERMT2 (FERM domain containing kindlin 2)
- GDPD5 (glycerophosphodiester phosphodiesterase domain containing 5)
- GPR161 (G protein-coupled receptor 161)
- HSPA1A (heat shock protein family A (Hsp70) member 1A)
- ID2 (inhibitor of DNA binding 2)
- IFT74 (intraflagellar transport 74)
- KARS1 (lysyl-tRNA synthetase 1)
- KCNJ13 (potassium inwardly rectifying channel subfamily J member 13)
- KCNJ14 (potassium inwardly rectifying channel subfamily J member 14)
- KCNK7 (potassium two pore domain channel subfamily K member 7)
- LRIT1 (leucine rich repeat, Ig-like and transmembrane domains 1)
- MAPKAPK2 (MAPK activated protein kinase 2)
- MBNL1 (muscleblind like splicing regulator 1)
- MTCL1 (microtubule crosslinking factor 1)
- NUP210 (nucleoporin 210)
- OR10J1 (olfactory receptor family 10 subfamily J member 1)
- PGRMC1 (progesterone receptor membrane component 1)
- PRKCD (protein kinase C delta)
- PTPN21 (protein tyrosine phosphatase non-receptor type 21)
- PTPRA (protein tyrosine phosphatase receptor type A)
- SEC61A2 (SEC61 translocon subunit alpha 2)
- SNTB2 (syntrophin beta 2)
- TRAPPC6A (trafficking protein particle complex subunit 6A)
